Organism: Homo sapiens
Source: Harmonizome dataset NIBR DRUG-seq U2OS MoA Box Gene Expression Profiles
Set type: drug perturbation
Association: gene-drug perturbation associations by differential expression of gene following drug perturbation
Measurement: gene expression by RNA-seq

Decreased expression (5):
- PEX14 (peroxisomal biogenesis factor 14)
- COL5A1 (collagen type V alpha 1 chain)
- SLAIN2 (SLAIN family member 2)
- FKRP (fukutin related protein)
- MAP3K11 (mitogen-activated protein kinase kinase kinase 11)

Gene list: AB-68-SC09_0.1uM
Dose=0.1uM, Bicifadine, Norepinephrine Transporter (NET) Inhibitors;NMDA Antagonists;Serotonin Transporter (SERT) Inhibitors targeting SLC6A2, SLC6A4 (Novartis, 47953)
Link: https://pubchem.ncbi.nlm.nih.gov/compound/47953
